# PS-1145

Organism: Homo sapiens
Source: Harmonizome dataset DeepCoverMOA Drug Mechanisms of Action
Set type: drug perturbation
Association: gene-small molecule associations by differential expression of gene following small molecule perturbation
Measurement: protein expression by mass spectrometry

High expression (99):
- SLC25A30 (solute carrier family 25 member 30)
- HMCN1 (hemicentin 1)
- CYP1A1 (cytochrome P450 family 1 subfamily A member 1)
- RGN (regucalcin)
- NRIP1 (nuclear receptor interacting protein 1)
- ITGB8 (integrin subunit beta 8)
- HOXA9 (homeobox A9)
- LRRC8B (leucine rich repeat containing 8 VRAC subunit B)
- FOXP4 (forkhead box P4)
- RNF141 (ring finger protein 141)
- ZNF623 (zinc finger protein 623)
- PCSK9 (proprotein convertase subtilisin/kexin type 9)
- METTL25 (methyltransferase like 25)
- OTX1 (orthodenticle homeobox 1)
- KAT6A (lysine acetyltransferase 6A)
- PEX7 (peroxisomal biogenesis factor 7)
- EHF (ETS homologous factor)
- DBI (diazepam binding inhibitor, acyl-CoA binding protein)
- ATP23 (ATP23 metallopeptidase and ATP synthase assembly factor homolog)
- ADIRF (adipogenesis regulatory factor)
- FGFBP1 (fibroblast growth factor binding protein 1)
- PDIA4 (protein disulfide isomerase family A member 4)
- MED29 (mediator complex subunit 29)
- ZNF594 (zinc finger protein 594)
- EPOP (elongin BC and polycomb repressive complex 2 associated protein)
- GON7 (GON7 subunit of KEOPS complex)
- HMGCR (3-hydroxy-3-methylglutaryl-CoA reductase)
- TRIB1 (tribbles pseudokinase 1)
- H2AC21 (H2A clustered histone 21)
- HBA1 (hemoglobin subunit alpha 1)
- PRRX2 (paired related homeobox 2)
- CREG1 (cellular repressor of E1A stimulated genes 1)
- YAE1 (YAE1 maturation factor of ABCE1)
- VSNL1 (visinin like 1)
- CNTNAP3 (contactin associated protein family member 3)
- SLC35A4 (solute carrier family 35 member A4)
- DHRS3 (dehydrogenase/reductase 3)
- TRIAP1 (TP53 regulated inhibitor of apoptosis 1)
- FBXL4 (F-box and leucine rich repeat protein 4)
- ELF3 (E74 like ETS transcription factor 3)
- INPP4B (inositol polyphosphate-4-phosphatase type II B)
- TUT1 (terminal uridylyl transferase 1, U6 snRNA-specific)
- CYP24A1 (cytochrome P450 family 24 subfamily A member 1)
- ETS1 (ETS proto-oncogene 1, transcription factor)
- CDC37 (cell division cycle 37, HSP90 cochaperone)
- MUTYH (mutY DNA glycosylase)
- DHFR (dihydrofolate reductase)
- CR2 (complement C3d receptor 2)
- TRIM2 (tripartite motif containing 2)
- L3MBTL3 (L3MBTL histone methyl-lysine binding protein 3)
- MDP1 (magnesium dependent phosphatase 1)
- TLE5 (TLE family member 5, transcriptional modulator)
- ARHGAP44 (Rho GTPase activating protein 44)
- ERH (ERH mRNA splicing and mitosis factor)
- PFDN1 (prefoldin subunit 1)
- RAD51D (RAD51 paralog D)
- PFDN5 (prefoldin subunit 5)
- ODAD2 (outer dynein arm docking complex subunit 2)
- HEMK1 (HemK methyltransferase 1, mitochondrial release factors N(5)-glutamine)
- TIMM8A (translocase of inner mitochondrial membrane 8A)
- USP37 (ubiquitin specific peptidase 37)
- MAN1A1 (mannosidase alpha class 1A member 1)
- ZNF814 (zinc finger protein 814)
- POLR2J (RNA polymerase II subunit J)
- ZNF780A (zinc finger protein 780A)
- N4BP2L2 (NEDD4 binding protein 2 like 2)
- ELF4 (E74 like ETS transcription factor 4)
- GSTA1 (glutathione S-transferase alpha 1)
- MNT (MAX network transcriptional repressor)
- TGIF1 (TGFB induced factor homeobox 1)
- ZBTB12 (zinc finger and BTB domain containing 12)
- HSD11B2 (hydroxysteroid 11-beta dehydrogenase 2)
- EIF4EBP2 (eukaryotic translation initiation factor 4E binding protein 2)
- ATP13A2 (ATPase cation transporting 13A2)
- ZNF658 (zinc finger protein 658)
- ZNF532 (zinc finger protein 532)
- ZNF791 (zinc finger protein 791)
- MED10 (mediator complex subunit 10)
- POLQ (DNA polymerase theta)
- PDLIM5 (PDZ and LIM domain 5)
- MSH5 (mutS homolog 5)
- SPTB (spectrin beta, erythrocytic)
- XTBD1 (XRN2 binding domain containing 1)
- F2RL1 (F2R like trypsin receptor 1)
- CTTNBP2 (cortactin binding protein 2)
- ATP5PF (ATP synthase peripheral stalk subunit F6)
- RNF130 (ring finger protein 130)
- FSD1L (fibronectin type III and SPRY domain containing 1 like)
- NR4A2 (nuclear receptor subfamily 4 group A member 2)
- MYCBP (MYC binding protein)
- CBY1 (chibby 1, beta catenin antagonist)
- BRIP1 (BRCA1 interacting DNA helicase 1)
- CEMIP (cell migration inducing hyaluronidase 1)
- ANKMY2 (ankyrin repeat and MYND domain containing 2)
- IFT22 (intraflagellar transport 22)
- HYKK (hydroxylysine kinase)
- MTPN (myotrophin)
- FRAS1 (Fraser extracellular matrix complex subunit 1)
- CTDSPL (CTD small phosphatase like)

Low expression (100):
TRIM29 MYH16 KMT2B SPTA1 ABCA3 SCAND3 IGFN1 IFI30 KLHL27 NPHP3 MT2A CROCC2 VGF ZFP36 LAMC2 SERPINE1 PKHD1 CHAC1 E2F8 DES NR1D2 SET ANAPC11 EGR1 CPA4
LAMB3 JUNB TRIM15 SP140 DXO TRIB3 COMMD9 GAS6 SLC12A8 ANGPTL4 RASSF5 E2F2 ZNF77 LAPTM4A PHLDB3 CORO2B TNKS2 CARD8 NRP1 MGLL HSPA1L PLAUR CEBPB ODC1 B3GNT3
RNF8 STC2 SYTL3 OPA3 PHLDA2 PRXL2C SPPL2A ZBTB4 SEMA3B GEM SLC25A39 ANK2 FGB ADAMTS14 CEP104 CLU MT1X HMOX1 PARP8 CFAP410 RYK IFRD1 NAB2 TMPO ACTN4
FOSL1 LYSMD1 CPEB4 LRP1 FAM117B CD63 KMT2C TGFB1 GJB3 EPHA4 ZFP30 ZNF91 KIFC3 SDC4 RAB27B HSPA8 DCAF5 CST6 APOB POLR3K CFAP57 ZNF264 HERPUD1 C18orf32 BORCS5

Link: https://pubchem.ncbi.nlm.nih.gov/compound/9949093
